Gene set: CPC006 RMUGS 6H-gemcitabine-0.08
Species: Homo sapiens
Database: Enrichr library LINCS L1000 Chem Pert
Set type: genes differentially expressed after treatment with a drug or compound
Resource: https://clue.io/

Up-regulated or higher (40):
ZNHIT2, STK38, IPPK, ATP5F1D, ITGB5, PATJ, PDE4DIP, CDC42, AAK1, KLHL27, SLC3A2, ZNF821, WASHC3, ZNF83, FSD1, CCNK, ATG13, PLA2G2E, L1CAM, STUB1, DHRS9, COL13A1, SNTB2, IGF1R, A4GALT,
ABCE1, SRSF11, YME1L1, AASS, CENPN, TBX10, AMACR, ITFG2, ZNHIT6, CHCHD7, KRIT1, MARS1, AGO2, ATP6V1E1, SEC61A2

Down-regulated or lower (39):
- ADCK2 (aarF domain containing kinase 2)
- DPYD (dihydropyrimidine dehydrogenase)
- GLP2R (glucagon like peptide 2 receptor)
- CNOT6 (CCR4-NOT transcription complex subunit 6)
- IL6ST (interleukin 6 cytokine family signal transducer)
- ATP8B2 (ATPase phospholipid transporting 8B2)
- PLEKHH3 (pleckstrin homology, MyTH4 and FERM domain containing H3)
- ERLIN1 (ER lipid raft associated 1)
- BTC (betacellulin)
- ANGPT2 (angiopoietin 2)
- DHRS2 (dehydrogenase/reductase 2)
- ACOX1 (acyl-CoA oxidase 1)
- DUSP1 (dual specificity phosphatase 1)
- NRTN (neurturin)
- CHRNB1 (cholinergic receptor nicotinic beta 1 subunit)
- NRSN2 (neurensin 2)
- CRYGC (crystallin gamma C)
- CRIPT (CXXC repeat containing interactor of PDZ3 domain)
- RADX (RPA1 related single stranded DNA binding protein, X-linked)
- DAXX (death domain associated protein)
- ALOX5AP (arachidonate 5-lipoxygenase activating protein)
- ADCY2 (adenylate cyclase 2)
- AP1M2 (adaptor related protein complex 1 subunit mu 2)
- WDR26 (WD repeat domain 26)
- CNPY2 (canopy FGF signaling regulator 2)
- GHITM (growth hormone inducible transmembrane protein)
- PPIB (peptidylprolyl isomerase B)
- ADGRE5 (adhesion G protein-coupled receptor E5)
- GDF3 (growth differentiation factor 3)
- CDK10 (cyclin dependent kinase 10)
- FAM120A (family with sequence similarity 120 member A)
- ARPC4 (actin related protein 2/3 complex subunit 4)
- CTSS (cathepsin S)
- APOOL (apolipoprotein O like)
- PUM2 (pumilio RNA binding family member 2)
- EAF2 (ELL associated factor 2)
- ESS2 (ess-2 spliceosome associated protein)
- ADSS2 (adenylosuccinate synthase 2)
- SKP1 (S-phase kinase associated protein 1)
